# Pyrrolidine-Dithiocarbamate

Organism: Homo sapiens
Source: Enrichr library LINCS L1000 Chem Pert Consensus Sigs
Set type: genes differentially expressed after treatment with a drug or compound
Resource: https://maayanlab.cloud/sigcom-lincs/#/Download

Up-regulated or higher (245):
GLRX3 WNT5A HSPA6 SPP1 MLLT11 CHFR ID1 SLC7A11 HERPUD1 TXNDC9 YWHAH ORC4 PRKCQ KLK10 CYP4B1 ATF3 UGDH LGALS3 NRCAM PLPP3 SLC35G2 NEFH CD55 ABHD5 CSRP1
LARP6 ANXA1 DKK1 ABHD3 RGS4 LAMA3 GLTP CALML5 COQ10B FGF2 SERPINH1 PRKAR2B HSPB8 ZEB2 CLTB ANXA2 ADH5 LCK GCLM LY6D VCL ZIC1 ASNS MAFB CHL1
SLC48A1 MMP3 NELL2 PELI1 CHORDC1 SLC3A2 XBP1 SPRR2B GHITM IL33R KYNU CNPY3 DEFB1 SLC47A1 MT1M SPINK5 LYPD3 PSAT1 SELENOP KCNE4 COL6A2 CEBPG GDF15 CDKN1A SPRR3
AP1S2 PTX3 KCMF1 EIF5 HSPH1 AKR1B10 LCN2 CLCA4 AKR1C3 DOK5 AKR1C1 CCN3 HPRT1 TXNRD1 JPT1 NEFM TOB2 POLE2 SATB2 GLRX2 TENM1 NCK1 OAT CX3CR1 PLBD1
TCEAL9 DSG3 EMX2 SERPINB2 HSPA8 SLC30A1 S100P PPP2R3C CLDN10 NUP85 KRT5 UFD1 DDIT4 CBR3 FOSL1 HOXA10 SLC39A4 EGLN3 CTH LGALSL AKR1C2 RAB32 SPRY4 KRT16 TXN
CXCL8 NQO2 LPAR1 GULP1 NAMPT TSPAN7 KLF10 CBS ZNF140 PGAM1 CD84 KRT6A OLFM1 TMEM176B S100A12 S100A7 PDZD8 SOWAHC CHI3L2 GOT1 CACNA2D3 P3H2 STK17A WSB2 OLFML3
GTPBP8 UCHL1 PDCD10 IL6R UPP1 IFRD1 POPDC3 CXCL14 HSPA2 NRIP3 STAM CHST2 CRYAB HSPA1A CXCL13 DNAJB1 MSX1 PI3 PKP1 CYB5R1 SERPINA1 GATAD2A RIMS3 IER5 ICAM2
MMP10 TGFBI TNFAIP6 CIAPIN1 TUBB2A SFN PNP BTG3 CHAC1 GADD45A FTH1 MAP1LC3B AQP3 TALDO1 PITRM1 NQO1 ANK2 HSPA12A MKNK2 DEFB4A IMPA2 SKAP2 CSTA BMP5 GAP43
RELB LMO4 CEMIP ME1 PDLIM4 DIO2 ATF4 IL1R1 ATP2B1 AKR1B1 RND3 DLC1 PSAP TUBA4A TENT5A STC2 SERPINF1 SLC7A5 HTATIP2 ATP6V1C1 DUSP5 ID4 SST CRISPLD2 HMOX1
ABCG2 MAFG DNAJB9 PIR PPP1R15A QPCT APOBEC3B GUCY1B1 MAPK13 DDIT3 MTHFD2 STMN2 GPER1 SMAD1 CALML3 MSRB1 CLU MAPK6 BLVRB BAG3

Down-regulated or lower (247):
TMX4, CP, PDK4, RERE, PCBP2, GOLGA8A, TCF12, CALD1, P4HB, REG3A, FAM120A, CDH1, SFRP1, ZDHHC11, ARHGAP29, PKP4, BCAT2, PTGER4, MFAP5, IQGAP2, ZFP36L2, MACROD1, C3, IFIT1, TMEM123,
TRIM14, THAP11, CERS6, DDR1, RRS1, NME3, MAGED1, WT1, NT5E, LAMA5, PDSS2, SORL1, FNDC3B, CALR, ERBB4, SLC12A2, EFNA1, TOX3, PEG10, PIP, VPS51, QSOX1, FBP1, F5, APOD,
MKI67, RNF128, GALNT3, LRIG1, UBAP2L, GNAS, CDC25B, STK39, MECOM, SLC35E2B, FASN, CHD4, CRYBG1, DEPTOR, ASPN, TGFB1, ADIPOQ, PLCG2, AGTR1, PODXL, GPD1L, KRT18, KIF20A, KLF9, FUBP1,
AZGP1, PAN2, RPS6KA1, PIK3C2B, ZFHX4, LIMA1, GOLM1, KCTD12, GAS1, ADH1B, PNKP, AOC3, LGALS3BP, RNF43, MYH11, AGR2, SOX11, ACSL1, TNFSF10, EPCAM, CELSR1, KANK1, MBP, FGF9, SEMA3C,
TNK2, ARL6IP5, SPINT2, SCD5, GSTA1, PRKCSH, TOP2B, FABP4, ALDOB, AREG, TRPM4, ZNF395, BAD, PCNA, TCN1, ZNF580, PIGT, COL10A1, TM4SF4, CDC20, ACOX2, BLNK, APBB2, IFIH1, SH3BGRL,
KRT8, RAB4A, MSMB, LY6E, NUCB1, SPARC, CTSC, PAX5, SCUBE2, MTUS1, CCNG1, PSCA, ADGRF5, NYNRIN, TGM2, FBN1, OLFM4, HSPG2, MED24, FAM3C, ADO, MN1, DIPK1A, DTX4, ACTG2,
KCTD3, IRS2, PLXNB1, RNF130, OXA1L, MUC2, MYO5C, PLIN1, SRPX, CYP2E1, TFF1, CHMP2A, TCF7L1, FIS1, VEGFC, CD81, GRB14, LGALS4, MST1, STON1, MYRF, RGCC, DHX40, TPD52, CCL8,
ITGA6, APOLD1, PROM1, RBPJ, ALDH9A1, PTGIS, FAP, LAMB1, RASSF2, MGP, TSPAN13, SPINK1, AMIGO2, B4GAT1, LIPG, MYB, LIPE, GANAB, MYH10, CA12, CAD, TRAK1, COL8A1, EIF4G1, BCHE,
NR2F1, TGFBR2, CD36, EFEMP1, SCNN1A, TIMP3, GLT8D1, FBXO11, ALCAM, MAGED2, NBEAL2, KRT7, IGFBP4, DGLUCY, APMAP, PLS1, AUH, C2CD5, PLA2G7, GREM1, AQP1, POSTN, PBX1, CLSTN1, CACNA1D,
GSN, GSDMB, RBM47, RPS26, EPHB3, DYNLT1, PLCB4, KCNN4, HPGD, IMPDH2, PDGFC, ABAT, GALNT7, SGCE, PSMB8, KDELR1, CANT1, ERBB2, TNS3, FHL1, FBLN1, IGFBP2
